Striatum RNA M9 Module (Magenta) PMID26900923
Homo sapiens, Enrichr library HDSigDB Human 2021

Study: PMID:26900923
Set type: gene signatures collected for Huntington's disease research
Resource: https://www.hdinhd.org/

Genes (410):
TMSB10, MEA1, SNX21, POC1A, MPND, APRT, PHF1, RHBDD3, PHF10, DNAAF2, PLPP1, AKR1A1, RGS19, COQ10A, PSMD9, SIRT3, SPRYD4, NPDC1, AKR7A3, CAPNS1, RFC2, BEX2, STX18, WTIP, CCDC166,
ISL1, EEFSEC, SRI, STX7, TMED3, KLHL26, THOC7, GALE, IFT25, ZDHHC4, ATXN10, FAM3C, SMIM29, SLC4A3, SGF29, CITED2, MLLT11, GLOD4, ARHGDIG, MORF4L1, RHBDL1, FCHSD1, FEN1, VCP, PITHD1,
SRP9, TMEM183BP, FZR1, ST6GALNAC6, NSFL1C, DNAJB6, ALAD, AAMP, BEGAIN, PLPPR2, JTB, MYD88, ZNF513, KLHDC3, TBCB, PRELID3B, MRPS25, SORD, DHRS4L2, RTL8C, EIF6, SSR4, NUCB1, ZMAT5, CTSV,
RDH14, UPF3A, F8A1, CRYZ, PIH1D1, SPPL3, PKM, CYBC1, LY6H, CKS1B, SPR, ERGIC3, SQSTM1, ELOF1, TMEM91, RXYLT1, TIMM50, BUB3, BCAP31, QARS1, EOLA2, STX12, COX6B2, POLDIP2, ATP6V1B2,
SLC7A6OS, ATP6V0E2, TMUB1, AMDHD2, CYC1, YIF1A, CNDP2, LSM3, RAB4B, UQCC3, GNA11, RPL18, RPL3, COQ4, GPAA1, CTSL, CYB5R1, AMACR, KDF1, NAXE, VTA1, SLC22A17, BLOC1S5, MED11, MRPS34,
RSPH3, GPN1, MPHOSPH6, TUSC1, TMEM165, TSEN34, FAIM, MZT2A, RHNO1, CD2BP2, POLE4, LYSMD4, CMAS, ZNF580, TXN, COX16, CFAP298, PRPF31, ARMC6, PSMB5, CZIB, TAGLN3, FBXW9, RIC8A, MNAT1,
SLC52A2, SLC46A1, SNX17, ZFP64, RNASEH2A, ARFIP2, PPCS, TMEM183A, KATNB1, NINJ1, SPIRE2, SPCS3, CISD3, RNASEH2B, PTPA, ZNF358, RP9, NENF, BORCS8, DGCR6, IFI35, CAPNS2, SH3YL1, MRPS15, ISCU,
FBXW4, RANBP3, PIGX, NME2, F8A2, BEX3, ATP6AP1, PCNP, SNHG20, GNG3, CCDC71, ZNF764, MORN4, AKR1E2, TIMM22, HIGD2A, APEX1, PRR22, LAPTM4A, OXA1L, METAP2, ACOT1, VBP1, BSCL2, ZFAS1,
GSTO1, NME2P1, PRDX2, EBPL, DPH3, TCEAL5, COX19, ARL16, MZT2B, SNX12, EIPR1, NR1H3, HIGD2B, SNX11, ANTKMT, MSRB2, AKR7A2, FUOM, NBDY, EIF2B2, ZCCHC17, KDELR2, NOA1, TMEM101, CCDC32,
TMEM42, AKR7L, MARCHF2, MBLAC1, FABP3, WDR83, RAB32, CYB561, TCEAL3, TUBA1A, F8A3, SULT2B1, DDX39B, PSMG3, RTL8B, TUBG1, FAHD1, GRN, EEF1A1P5, KPTN, NFYC, CCDC51, POMGNT1, PABPC4, SCG5,
VDAC3, MAP2K5, HDHD3, ROGDI, GMDS, DCAKD, FBXO44, TMEM120A, XPNPEP1, MAPRE3, EEF1A1, LIPT2, VPS28, ENKD1, IFT22, MTG1, CYB5R3, MRPL39, PRDX4, SPRYD3, NME1, DGCR6L, YWHAQ, MRPS11, RNF114,
KDELR1, NIPSNAP2, MECR, CHCHD6, TUBB, TADA3, TPRA1, ADPRH, GINM1, SARAF, HDAC3, KAT5, CSF2RA, SLC52A1, BAX, NME1-NME2, TUBA1B, DCTN2, PNPO, APMAP, ZNHIT2, UBTD1, GFRA4, SMIM30, PEX11B,
FAM32A, NT5C, ADH5, ATP6V1G2, RNASEK, FBXL6, KAZALD1, ACOT2, B3GALT4, ETHE1, EPDR1, ORMDL1, DPH3P1, BRF2, BCKDK, BAD, SLC16A11, FAF1, OMG, HARS2, DHRS4L1, GCDH, MRPS22, LENG9, ARL6IP4,
COPE, DMAP1, UCHL1, SNHG3, PCYOX1L, EOLA1, DHRS4, RHBDD2, BABAM1, RNASEH2C, HCFC1R1, ZDHHC16, DHRS1, GPN3, ATP5F1B, JPT1, CHMP6, HMGN3, PMM2, AP1M1, MVK, MSRB1, MAP1LC3A, TSEN15, PTDSS2,
TSFM, NKX2-3, TUBG2, ZSWIM7, UBE2L3, DEGS1, ADCK5, DNAJC30, IMP3, GCSH, GLE1, LRRC14, MED22, RNPEP, PTGES2, RPP21, EID1, SYT5, PCBD2, METTL22, DIPK1B, SNRNP25, SURF2, GRHPR, METTL26,
NGRN, NFU1, SLC35E4, ECH1, MDP1, PDXP, RAB3A, RNF25, USF1, ATP5MC1, MINDY3, THY1, COMMD1, DBNL, GATD1, BCAS2, NCK2, GDI1, P4HTM, SNRPB, UBE2L5, RRP1, RTL8A, PEX19, RNF26,
TRAPPC5, GEMIN7, CCNQ, AIP, BEX1, MIEF2, KLC1, PPIL1, NUDT8, HGSNAT
